Gene list: CPC006 HA1E 6H-r406-10.0
Species: Homo sapiens
Database: Enrichr library LINCS L1000 Chem Pert
Set type: genes differentially expressed after treatment with a drug or compound
Resource: https://clue.io/

Up-regulated or higher (39):
ABAT ABCC3 ABI2 ADH5 ANKRD12 ATP8B2 ATRX BTN2A1 CASKIN2 CCNA2 CD81 CEP97 CLN3 CYP1A1 DLGAP2 DST EID1 EP300 FOXM1 GPER1 GRK3 GTF2E2 IFRD1 IL17RC LAMB4
LARP4 LILRB3 MARS1 MPP3 NFATC3 OXCT1 PHC1 PIK3R3 PKIG PPIA PTK2B RREB1 SYNRG TG

Down-regulated or lower (95):
BLVRB, CDC40, CREBL2, CHRNG, AMACR, BCAT1, CARMIL1, DGCR11, CCR9, PTPN1, CCL18, DPY19L2P2, FAM149B1, CPS1-IT1, CPS1, CCL5, CLEC7A, CEP135, ANGPTL2, ANKRA2, JPT2, SLC5A6, DPP6, TCERG1, ABAT,
HLA-DMA, GOLGA2, C2, NREP, DNPH1, ABHD2, ABCA6, CACNG4, IKBKE, PSMD9, LHFPL6, APBB2, CHAT, PPP2R5D, ALDH7A1, ARID1A, LINC01565, NALF2, EHMT1, URI1, DKK3, CA4, CENPC, DICER1, AKR1C1,
CFLAR, CHD7, CACNG5, SMNDC1, HDAC6, LAMP5, CHD8, PIN1P1, CLEC4M, BZW1, SRCAP, BSPRY, BCLAF1, UBE3C, CYP2A6, BAHCC1, CD44, DST, CACNB1, NQO2, ACTG1, ARHGAP11A, DTX2, EML3, RGS10,
EZH2, CLDN7, ABCA5, DRAM1, BCR, SH3BP5, LPGAT1, BHLHE40, ACSBG1, CAPN10, ARHGAP25, LDAH, CLN8, ATP2B1, AKR1B1, LRP3, C10orf95, AQP1, NOSIP, HOMER2
